GSE110802 1 V 0 ENZALUTAMIDE HUMAN
Homo sapiens, Enrichr library RummaGEO DrugPerturbations 2025

Study: GSE110802
Set type: genes differentially expressed after treatment with a drug or compound
Resource: https://rummageo.com/

Up-regulated or higher (94):
AKR1C1, AKR1C2, ATF3, BEST1, BEX2, BMERB1, BOLA2B, CAMK1D, CDKN1C, CDPF1, CEBPB, CELF2, CHAC1, CHST2, CLDN22, CLDN4, COL11A2, COL16A1, CYSTM1, DDIT4, DHRS2, DMKN, EGR1, ENO2, ERICH2,
FAM241B, FAM43A, FBXO32, FIBIN, FRAS1, FTH1, FYN, GADD45A, GAGE12J, GBP1, GCHFR, GDF15, GPR26, GPR4, H2AC19, HTRA1, IGFBP3, IRF1, JUND, KCNK15, KDM3A, KLHDC7B, KLHL24, LARP6, LLGL1,
LRFN4, MOGAT2, NEBL, NIBAN1, NPIPA8, OTUD7A, P4HA1, PREX1, PRSS58, PTPDC1, RAPH1, RELB, RPL27, RPL30, SEC61B, SEMA5A, SESN2, SHC2, SLC3A2, SLC41A3, SLC7A11, SLFN5, SPG21, STC2, STUM,
SYCP2L, SYDE1, SYT4, TCEAL5, TENM2, TGM1, TLL1, TMEM59L, TRIB3, TRPS1, TTC39B, TTLL6, UTP14C, VCX, VEGFA, YPEL2, ZBTB20, ZMAT1, ZNF25

Down-regulated or lower (108):
H2AC19 MAPK13 UGT8 CCNA2 TNFRSF19 PXDN MMP16 MAB21L4 LMNB1 DPYSL3 PPFIA2 TUBA3D STXBP5 C1orf116 MCM4 ZNF71 HSP90AB1 CENPQ CDC6 TUBA1C SYNGR2 KLK2 CA13 MBOAT2 ASRGL1
BIRC5 UTRN MAD2L1 HJURP CADPS2 MAGEA2B RUMY1 KLKB1 KITLG PTGFR AADAT NOVA1 CLSPN FXYD3 ADAMTS1 SLC45A3 SORBS2 KCNMA1 GALNT15 RRM2 ATAD2 TFPI AGR2 AURKA ZWINT
PMEPA1 TUBA4A NDUFA5 CTAG2 MCM10 UNC5C SORD GULP1 CYP39A1 CAB39L PTGDR2 ERVMER34-1 CDCA8 PAK1IP1 RND3 FKBP5 ADRB2 E2F1 NFIB ELL2 HMGB1 IGF1R IQGAP2 ST6GALNAC1 PDE4D
TCOF1 ZNF385B CRYBG1 MAF TMA16 SERTAD4 PRAC1 NCAPG MKI67 PTMA ZBTB16 TUBB ZFP28 HMGN2 TENM1 SKA2 PHLDA1 CDH15 TOP2A PIMREG PCDH20 TRDN ASPM LPCAT4 GUCY1A1
SULT1A4 MCM5 IGF1 CENPI STK39 PCDH7 TIMELESS CENPE
